Organism: Homo sapiens
Source: Enrichr library HDSigDB Human 2021
Set type: gene signatures collected for Huntington's disease research
Resource: https://www.hdinhd.org/

Genes (44):
- ACSS1 (acyl-CoA synthetase short chain family member 1)
- VDAC3 (voltage dependent anion channel 3)
- ENO1 (enolase 1)
- ATP1A1 (ATPase Na+/K+ transporting subunit alpha 1)
- PRDX6 (peroxiredoxin 6)
- ENO3 (enolase 3)
- ACTA1 (actin alpha 1, skeletal muscle)
- TUBB (tubulin beta class I)
- API5 (apoptosis inhibitor 5)
- SNRPD1 (small nuclear ribonucleoprotein D1 polypeptide)
- ANK1 (ankyrin 1)
- ERI3 (ERI1 exoribonuclease family member 3)
- CKM (creatine kinase, M-type)
- ACTC1 (actin alpha cardiac muscle 1)
- GPD1L (glycerol-3-phosphate dehydrogenase 1 like)
- ACTG2 (actin gamma 2, smooth muscle)
- STXBP2 (syntaxin binding protein 2)
- GFAP (glial fibrillary acidic protein)
- ATP6V1A (ATPase H+ transporting V1 subunit A)
- CFL2 (cofilin 2)
- SUPT5H (SPT5 homolog, DSIF elongation factor subunit)
- ACTA2 (actin alpha 2, smooth muscle)
- CKB (creatine kinase B)
- DBI (diazepam binding inhibitor, acyl-CoA binding protein)
- GNG7 (G protein subunit gamma 7)
- SLC25A12 (solute carrier family 25 member 12)
- RPS20 (ribosomal protein S20)
- NEO1 (neogenin 1)
- RPL13 (ribosomal protein L13)
- PKM (pyruvate kinase M1/2)
- SUPT16H (SPT16 homolog, facilitates chromatin remodeling subunit)
- HNRNPH1 (heterogeneous nuclear ribonucleoprotein H1)
- MRC2 (mannose receptor C-type 2)
- GPI (glucose-6-phosphate isomerase)
- KRT18 (keratin 18)
- FLOT1 (flotillin 1)
- RAB7A (RAB7A, member RAS oncogene family)
- BRK1 (BRICK1 subunit of SCAR/WAVE actin nucleating complex)
- TRA2A (transformer 2 alpha homolog)
- LDHB (lactate dehydrogenase B)
- STXBP1 (syntaxin binding protein 1)
- PIP5K1B (phosphatidylinositol-4-phosphate 5-kinase type 1 beta)
- PRDX5 (peroxiredoxin 5)
- ATP6V1B2 (ATPase H+ transporting V1 subunit B2)

Gene list: Differentially Expressed Insoluble Proteins In Cerebellum Of 12 Wk R6/2 Mice PXD004973
